Gene list: CPC006 SW948 6H-tl hras26 brd-k01877528-10.0
Species: Homo sapiens
Database: Enrichr library LINCS L1000 Chem Pert
Set type: genes differentially expressed after treatment with a drug or compound
Resource: https://clue.io/

Up-regulated or higher (36):
TMEM267, IQGAP1, APOE, BABAM2, DYNC1LI2, AHCYL2, CHKB, UTP14A, BTK, GLP2R, HOMER2, MELK, UBQLN2, ABCD3, CCR9, CAPN10, DICER1, GABRP, HNF4G, ADH5, LAP3, GYS1, DGCR11, HDC, PTK2B,
HEBP1, NOTCH1, ITGB5, ARID4B, SMYD3, TLCD3A, DAP, EPOR, UBR5, ITGB6, CD44

Down-regulated or lower (22):
TAF6, BIRC5, HUS1, DHRS2, CSN1S1, AP3S2, XBP1, BHMT2, ASPH, NRF1, NPAS2, CSN2, PLEKHH3, IL1R1, COPS7B, KSR1, BMP3, LSM14A, GALE, KRTAP9-9, DPYD, COPS8
